Organism: Homo sapiens
Source: Enrichr library LINCS L1000 Ligand Perturbations
Set type: genes differentially expressed after treatment with a ligand
Resource: https://clue.io/

Up-regulated or higher (152):
ABCC5, AKR1B1, AP1S2, ATP2B1, ATP8A1, AXL, CCL19, CCN3, CCND1, CD59, CD8A, CDH2, CETN3, CFH, CHL1, CIAPIN1, CILP, CLNS1A, CLTB, COTL1, CPS1, CXCL10, CXCL14, CXCL8, CXCL9,
CYTL1, DDX21, DHX29, DKK3, DNAJB6, DOCK4, DUSP6, EDNRB, EED, EGR2, EGR3, EMP1, ENO3, ENPP1, EPHA3, FABP5, FABP7, FADS1, FAM216A, FOSL1, FXYD1, GAL, GAS7, GBP1, GNAS,
GPM6B, GPNMB, GPR171, GRB10, GSPT2, GSTO1, GZMA, GZMK, HOPX, HPRT1, IDO1, IER3, IGFBP7, IL13RA2, ITM2A, KIF5C, L1CAM, LCK, LDHA, LMO2, LPL, LUM, MALT1, MAP1B, MAP7,
MARCKS, MBP, MCUB, MXRA5, MYBL2, MYBPC1, MYOT, NAMPT, NEBL, NGRN, NPC1, NPTX2, NUP98, OLFM1, PCOLCE2, PCP4, PCSK1, PIEZO2, PIP4K2A, PLIN2, PLP1, PLS3, PLXNC1, PMP2, POU4F1,
PPIF, PRKACB, PRKCQ, PROS1, PSMB8, PSMB9, PSPH, QDPR, RCAN1, RGS1, RPP25, RPS11, RRAGD, RXYLT1, S100B, SCG2, SCML1, SEL1L3, SERPINB6, SERPINE2, SFN, SFTPA2, SGK1, SLC20A1, SLC27A2,
SLC39A8, SLC75A1, SMC1A, SNRNP25, SORBS1, SPINK2, SPRY2, STK17A, TAC1, TAP1, TBC1D16, TBC1D4, THBS1, THBS4, TIMP1, TLR4, TMEM45A, TOX, TRBC1, TRIP6, TSPAN13, TSPAN8, TUBB2B, WARS1, WSB2,
ZCCHC24, ZIC1

Down-regulated or lower (158):
ACKR3, ADCY9, AHCYL1, AKAP8, AKR1B10, ALDH2, ALOX5, ANPEP, ANXA9, APPBP2, ARHGEF3, ARID1A, ATP1B1, ATP2B4, AZGP1, BLNK, BLVRB, BTK, CA1, CA12, CACNB3, CDC20, CDK12, CDS1, CEMIP2,
CES1, CES2, CHIC2, CITED2, CLDN3, CLDN7, COG2, CPM, CPSF1, CRABP2, CSRP1, CTSB, CTSH, CX3CL1, CXCR4, DBP, DDX3Y, DENND1B, DGAT1, DHRS2, DHX40, DIPK1A, DPEP1, DYNC1LI2, EFEMP1,
EIF1AY, ELANE, EPHX1, EXPH5, EXT1, FCGR2B, FN1, FZD7, GABRE, GABRP, GATA3, GNA15, GOLGA8B, GSDMB, GSE1, H2AC6, H2BC8, HACD3, HBB, HBD, IARS2, IFNAR1, IFT57, IGFBP4, IGFBP5,
IGL, IPO13, ITFG1, KDM5D, KIF20A, KRT15, KRT19, KRT23, LGALS2, LMO4, LOC220594, LY6E, MAOA, MARCHF8, MMP11, MSLN, MTMR11, MTSS1, MX1, MXI1, NFATC3, NHERF1, NLRP2, NT5C2, NXN,
NYNRIN, OAS1, OLFM4, OSR2, PALLD, PAN2, PBX1, PBXIP1, PCGF2, PCSK5, PDGFC, PGAP3, PHKB, PKP4, PLA2G4A, PLAU, PLCB1, PLXNB2, PPL, PRG2, PRKCD, PROM1, PTP4A3, RAB11FIP1, RAB25,
RBP1, RBPMS, RHOB, RMND1, RNASE2, RTN3, S100A8, SFRP1, SH3YL1, SHB, SIDT2, SLC24A3, SLC35A3, SLC3A1, SLC7A7, SMAD1, SMYD3, SULT1A1, TBC1D9, TBX3, TMCC1, TNFAIP2, TNFRSF21, TNIP1, UBQLN2,
USP18, VAMP8, VCAM1, VPS28, WNT5A, WSB1, WT1, ZFP36L2

Gene list: HRG-BT20
